# Genes Changed In The Heart Of Dox Treated FRDAkd Vs WT Mice At 16 Wk GSE98790

Organism: Mus musculus
Source: Enrichr library HDSigDB Mouse 2021
Set type: gene signatures collected for Huntington's disease research
Resource: https://www.hdinhd.org/

Genes (788):
Abcb8, Abcc3, Abcc8, Abcc9, Abhd17c, Abhd5, Acads, Acer3, Acsl5, Acsl6, Acss1, Acss2, Actb, Actn1, Actr3, Acvr2b, Acy3, Adam8, Adamts2, Adamtsl4, Adcy6, Adgre1, Adprhl1, Aif1, Ak2,
Akap1, Akap6, Akap7, Aldh1a2, Aldh3b1, Aldh4a1, Alg5, Alox5ap, Amigo2, Anapc16, Angptl2, Ank1, Anln, Ano10, Anxa2, Anxa3, Ap5s1, Apbb1, Apip, Apobr, Apoe, Aqp1, Arf6, Arhgap20, Arhgap24,
Arhgap30, Arhgdib, Arhgef19, Arl11, Arl6ip1, Armcx2, Arpc1b, Arpc4, Arpc5, Arrdc4, Art4, Art5, As3mt, Asah1, Asb10, Asb13, Asb2, Asns, Aspscr1, Ate1, Atf4, Atg10, Atp6ap2, Atp6v1a, Atp6v1h,
Atp8b1, Atpaf2, Bag6, Bcat1, Bckdha, Bgn, Bicc1, Bin1, Birc5, Blvrb, Bmp1, C1qa, C1qb, C1qc, C1qtnf4, Cacfd1, Calcoco1, Calm2, Camk2n1, Capg, Casp1, Casp4, Casp8, Cbfa2t3, Ccdc117,
Ccl2, Ccl3, Ccl4, Ccl7, Ccl8, Ccn4, Ccn5, Ccnb1, Ccr5, Ccser2, Cct3, Cd300ld4, Cd300lg, Cd44, Cd52, Cd53, Cd63, Cd68, Cd84, Cdc20, Cdc42, Cdca3, Cdca4, Cdca7, Cdh13,
Cdk1, Cdk2, Cdkn1c, Cdnf, Cdr2, Cds1, Cdt1, Cenpa, Cep112, Cers2, Cfdp1, Cfp, Ch25h, Chpt1, Chsy1, Cisd1, Ckm, Clec4d, Clec7a, Clu, Cmtm8, Cnst, Cobll1, Cog6, Col16a1,
Col1a2, Col3a1, Col4a2, Col5a1, Col6a1, Colgalt1, Coro1a, Coro1c, Coro6, Cotl1, Cox6a1, Cpeb3, Cryba4, Csde1, Csf1, Cstb, Ctnnal1, Ctsb, Ctsc, Ctsk, Ctss, Ctsz, Cxcl16, Cxcl3, Cyba,
Cycs, Cyfip2, Cyp27a1, Cyp7b1, Cytip, Cytl1, Dab2, Dbnl, Dbt, Dcaf4, Dcakd, Dct, Ddo, Dele1, Dennd3, Depp1, Dgat2, Dgcr6, Dhdh, Dnajb2, Dnmt3l, Dok3, Dpp7, Dpy30, Dpysl3,
Drc8, Dtna, Dusp1, Dusp28, Dynll1, E2f1, Ebpl, Echdc2, Ednrb, Eef1e1, Efemp2, Egln1, Egr1, Eif4a1, Eif4a2, Eif4ebp1, Eif6, Elovl1, Emp1, Emp3, Eno1b, Enpp1, Entpd4, Entpd5, Epas1,
Eps15l1, Erh, Esrrb, Esyt1, Etfdh, Ethe1, Evi2a, Ext1, F13a1, F2r, Fah, Fahd2a, Fam111a, Fam234a, Fam76a, Fbln2, Fbxl22, Fbxo21, Fbxo44, Fcgr2b, Fen1, Fermt3, Fgl2, Fhl1, Fitm1,
Fkbp10, Fkbp11, Fkbp4, Flcn, Flna, Flt1, Flvcr2, Fmc1, Fmo1, Fndc5, Folr2, Fos, Foxred1, Frzb, Fscn1, Fsd2, Fstl1, Fxn, Fxyd5, Gaa, Gab1, Gadd45g, Gask1b, Gata2, Gatb,
Gchfr, Gclm, Gdf15, Ghr, Glipr2, Glrx, Gmfg, Gmpr, Gmpr2, Gna12, Gnb1, Gnb3, Gnl3, Gnpat, Gpnmb, Gpr176, Gpt, Gpx1, Gpx7, Grb14, Grn, Grsf1, Gstk1, Gtpbp2, Gucd1,
Gusb, Gzmm, H2ac12, H2ac4, H2az1, H4c6, Haus8, Hcn2, Hdac1, Hdac11, Heatr1, Herpud1, Hexb, Hfe, Hjv, Hk3, Hmgcs2, Hmox1, Hnrnpab, Hrc, Hsd17b11, Hsd17b12, Hspa12b, Hspd1, Htra1,
Hvcn1, Icam1, Idh3a, Ifi30, Ifitm2, Ift81, Igf1, Igf2bp2, Igfbp7, Igsf1, Il11, Il15, Inhba, Ipmk, Irf5, Isca1, Itga5, Ivd, Ivns1abp, Jam2, Junb, Kank3, Kcnab2, Kcnip2, Kcnk3,
Kcnv2, Kdelr3, Kif22, Kiz, Klf9, Klhdc1, Klhl21, Klhl24, Klhl38, Klhl6, Klk8, Kmt5a, Laptm5, Lat2, Lcn2, Lcp1, Ldhd, Lgals3, Lgals3bp, Lgals6, Lgals9, Lgmn, Lhfpl2, Lims2, Litaf,
Lmna, Lmtk2, Lox, Loxl1, Loxl2, Lpar1, Lpxn, Lrp12, Lrpprc, Lrrc10, Lrrc14b, Lrrc20, Lrrc39, Lrrc57, Lsmem1, Lsp1, LTO1, Lxn, Ly86, Ly9, Lynx1, Mad2l1, Maged2, Magix, Man2b1,
Mapk14, Mapre2, Marchf6, Mat2b, Mavs, Mcam, Mcc, Mcee, Mcf2l, Mcm5, Med16, Medag, Meox1, Mfap5, Mff, Mfn2, Mfsd1, Mgll, Mif4gd, Mkks, Mknk2, Mllt11, Mlxipl, Mmab, Mmp12,
Mmp14, Mmp2, Mmp3, Mnmip1, Mob3a, Mogs, Mov10l1, Mpp1, Mpv17, Mrc1, Mreg, Mrpl55, Mrps25, Ms4a7, Msn, Msrb2, Mtfp1, Mtor, Mus81, Mvp, Mybpc3, Myd88, Myh11, Myh7, Mylk3,
Myo1f, Myot, Myrip, Myzap, Naa35, Nacc2, Nans, Ncf4, Nckap1l, Ndufs2, Nectin3, Nes, Nfkbiz, Nhlrc1, Nhp2, Nipsnap2, Nme1, Nme3, Nmral1, Nnmt, Nol12, Nos3, Npc2, Nppb, Nqo1,
Nrm, Nrn1, Nrros, Nuak2, Nub1, Nubp1, Nudt18, Nudt5, Nudt8, Nusap1, Nutf2, Ogdh, Olfml3, Opa1, Oplah, Optn, Osbpl6, Osmr, Ostc, Oxld1, P2ry1, P2ry13, P2ry6, Pa2g4, Pabpc4,
Pacsin3, Paip2b, Pamr1, Pank1, Panx1, Paqr9, Pbk, Pcca, Pccb, Pclaf, Pcnt, Pcolce, Pcyt2, Pde1a, Pdk2, Pdp2, Perm1, Pex6, Pf4, Pfkl, Pfkm, Pfkp, Pfn1, Pgap2, Pgm5,
Pik3ip1, Pik3r1, Pink1, Pip4k2a, Pithd1, Pitpnc1, Pla1a, Pla2g15, Plac8, Pld4, Plekho2, Plin3, Plin4, Plod3, Plscr1, Poglut1, Polr2j, Pomgnt2, Ppa2, Ppic, Ppm1k, Ppm1l, Ppp1r13b, Ppp2r5c, Prc1,
Prdx4, Prelid1, Prkcb, Pros1, Prpf19, Prpf38a, Prrc1, Prrc2b, Psat1, Pskh1, Psma3, Psma5, Psmb3, Psmc4, Psmd13, Psmd14, Psmd8, Ptbp1, Ptgis, Ptp4a3, Ptpn6, Ptx3, Pxmp2, Pxylp1, Pygm,
Rab15, Rab32, Rab3a, Rab5a, Rab5c, Rab7b, Rab8b, Ramp1, Rap1b, Rap1gap2, Rapgef4, Rbm38, Rbpms, Rcan2, Rcn3, Rcsd1, Rdh14, Rdm1, Reep5, Reep6, Renbp, Repin1, Retreg2, Retsat, Rgcc,
Rgs10, Rgs16, Rhobtb2, Rhoc, Rhot2, Ric8b, Rilpl1, Rmnd1, Rom1, Rpl13a, Rpl38, Rpl3l, Rpn2, Rps6ka1, Rps6ka2, Rrbp1, Rrm1, Rsl24d1, Rtn2, Rtn4, S100a11, S100a4, S100a6, Saraf, Sash3,
Schip1, Scn4b, Scube2, Sdc3, Sdcbp, Sec13, Sec61b, Selenbp1, Selplg, Septin9, Serp1, Sesn1, Sh3bgrl, Sh3bgrl3, Sh3bp2, Sh3kbp1, Sh3pxd2b, Shisa5, Siglecl2, Sirpa, Sirt2, Skap2, Sla, Slamf9, Slc11a1,
Slc12a7, Slc15a3, Slc1a3, Slc22a1, Slc22a5, Slc25a11, Slc25a12, Slc25a26, Slc25a38, Slc25a47, Slc2a1, Slc35b1, Slc35b4, Slc40a1, Slc46a3, Slc48a1, Slc61a1, Slc7a5, Smarcb1, Smim8, Smtn, Snai1, Snn, Snrk, Snrpd1,
Snx10, Snx7, Soat1, Socs2, Socs3, Sorbs1, Sox7, Sparc, Spcs3, Spg7, Sphk1, Spic, Spp1, Sprr1a, Spryd7, Spsb1, Sra1, Srd5a3, Srl, Srm, Srpx2, Sspn, Stab1, Stat3, Stradb,
Suds3, Sulf1, Sult1a1, Svep1, Syngr1, Synpo2l, Tac1, Tango2, Tbc1d10c, Tbcd, Tbxas1, Tcea3, Tcf15, Tcirg1, Tecr, Tef, Tfrc, Tgfbr1, Tgfbr2, Thg1l, Thy1, Timm21, Timmdc1, Timp1, Timp4,
Tipin, Tlr2, Tlr7, Tmc7, Tmed4, Tmem141, Tmem143, Tmem176b, Tmem204, Tmem39a, Tmem42, Tmem51, Tmem82, Tmem87a, Tmem97, Tmod4, Tmprss13, Tmsb10, Tnc, Tnfrsf11b, Tnni3k, Tnnt1, Top2a, Tpm3, Tpm4,
Trem2, Tsc22d3, Tspo, Ttc17, Ttll1, Tuba1a, Tuba1b, Tubb2b, Tubb6, Txlnb, Txndc5, Tyms, Tyrobp, Uap1l1, Ube2b, Ube3b, Uck2, Uhrf1, Ulk2, Unc93b1, Uqcc1, Usp18, Vasn, Vat1, Vav1,
Vcam1, Vim, Vldlr, Vmp1, Vsig4, Wbp11, Wbp1l, Wls, Yipf1, Ywhaz, Zfand2a, Zfyve21, Zyx

Study: GSE98790
